CRCGN017_MCF10A.TP53.M_24H:D18
Homo sapiens, Harmonizome dataset Carcinogenome Chemical Perturbation Carcinogenicity Signatures

chlorpropamide 11.16 um perturbation at 24 h in MCF10A.TP53.M (Carcinogenome)

Set type: small molecule perturbation
Association: gene-small molecule perturbation associations by differential expression of gene following small molecule perturbation
Measurement: gene expression by L1000 assay

Increased expression (10):
UBQLN2 MAMLD1 APBB2 LOC122526780 SLC35A3 DHRS2 ACAA1 CCP110 PHKA1 IQGAP2

Decreased expression (17):
- TXNDC9 (thioredoxin domain containing 9)
- MRPS2 (mitochondrial ribosomal protein S2)
- PAEP (progestagen associated endometrial protein)
- CTNND1 (catenin delta 1)
- KRT14 (keratin 14)
- PPP1R26 (protein phosphatase 1 regulatory subunit 26)
- ANKRD10 (ankyrin repeat domain 10)
- LMAN2L (lectin, mannose binding 2 like)
- UBAC1 (UBA domain containing 1)
- HMG20B (high mobility group 20B)
- CIAPIN1 (cytokine induced apoptosis inhibitor 1)
- UNC50 (unc-50 inner nuclear membrane RNA binding protein)
- PLEKHF2 (pleckstrin homology and FYVE domain containing 2)
- FBXO7 (F-box protein 7)
- SOWAHC (sosondowah ankyrin repeat domain family member C)
- OBP2B (odorant binding protein 2B)
- TMEM131 (transmembrane protein 131)
